Organism: Homo sapiens
Source: Harmonizome dataset Tahoe Therapeutics Tahoe 100M Perturbation Atlas
Set type: drug perturbation
Association: gene-drug perturbation associations by differential expression of gene following drug perturbation
Measurement: gene expression by RNA-seq

Increased expression (100):
- GAPDH (glyceraldehyde-3-phosphate dehydrogenase)
- KYNU (kynureninase)
- ELL2 (elongation factor for RNA polymerase II 2)
- KRT17 (keratin 17)
- FTL (ferritin light chain)
- NAMPT (nicotinamide phosphoribosyltransferase)
- MAP3K2 (mitogen-activated protein kinase kinase kinase 2)
- LGR4 (leucine rich repeat containing G protein-coupled receptor 4)
- ANLN (anillin, actin binding protein)
- HOOK2 (hook microtubule tethering protein 2)
- KMT2E (lysine methyltransferase 2E (inactive))
- FNDC3B (fibronectin type III domain containing 3B)
- PDE4D (phosphodiesterase 4D)
- FAT1 (FAT atypical cadherin 1)
- FAM193A (family with sequence similarity 193 member A)
- ASPH (aspartate beta-hydroxylase)
- RPL31 (ribosomal protein L31)
- MDM2 (MDM2 proto-oncogene)
- PCBP2 (poly(rC) binding protein 2)
- S100P (S100 calcium binding protein P)
- PPP2R2A (protein phosphatase 2 regulatory subunit Balpha)
- TSC22D2 (TSC22 domain family member 2)
- WSB1 (WD repeat and SOCS box containing 1)
- PAFAH1B1 (platelet activating factor acetylhydrolase 1b regulatory subunit 1)
- HSP90AB1 (heat shock protein 90 alpha family class B member 1)
- YTHDC1 (YTH N6-methyladenosine RNA binding protein C1)
- BASP1 (brain abundant membrane attached signal protein 1)
- HNRNPC (heterogeneous nuclear ribonucleoprotein C)
- RPL7 (ribosomal protein L7)
- PNISR (PNN interacting serine and arginine rich protein)
- UGP2 (UDP-glucose pyrophosphorylase 2)
- ZNF207 (zinc finger protein 207)
- EIF1 (eukaryotic translation initiation factor 1)
- SAR1A (secretion associated Ras related GTPase 1A)
- FAF2 (Fas associated factor family member 2)
- SEC31A (SEC31 homolog A, COPII component)
- HILPDA (hypoxia inducible lipid droplet associated)
- ATP2C2 (ATPase secretory pathway Ca2+ transporting 2)
- SPAG9 (sperm associated antigen 9)
- B4GALT5 (beta-1,4-galactosyltransferase 5)
- LYN (LYN proto-oncogene, Src family tyrosine kinase)
- NUP58 (nucleoporin 58)
- BTBD7 (BTB domain containing 7)
- RPLP1 (ribosomal protein lateral stalk subunit P1)
- RPS3 (ribosomal protein S3)
- NOP58 (NOP58 ribonucleoprotein)
- KDM3A (lysine demethylase 3A)
- DDIT4 (DNA damage inducible transcript 4)
- NFAT5 (nuclear factor of activated T cells 5)
- LAMB3 (laminin subunit beta 3)
- TXNRD1 (thioredoxin reductase 1)
- RACK1 (receptor for activated C kinase 1)
- STRN3 (striatin 3)
- MTHFD2 (methylenetetrahydrofolate dehydrogenase (NADP+ dependent) 2, methenyltetrahydrofolate cyclohydrolase)
- LMAN1 (lectin, mannose binding 1)
- PDLIM5 (PDZ and LIM domain 5)
- CHD1 (chromodomain helicase DNA binding protein 1)
- ZFAND3 (zinc finger AN1-type containing 3)
- SACK1A (scaffolding CK1 anchoring protein A)
- RAB8B (RAB8B, member RAS oncogene family)
- NUCKS1 (nuclear casein kinase and cyclin dependent kinase substrate 1)
- FAM13A (family with sequence similarity 13 member A)
- PKM (pyruvate kinase M1/2)
- CHD1L (chromodomain helicase DNA binding protein 1 like)
- BRD2 (bromodomain containing 2)
- RAB7A (RAB7A, member RAS oncogene family)
- CANX (calnexin)
- CNOT2 (CCR4-NOT transcription complex subunit 2)
- ASAP1 (ArfGAP with SH3 domain, ankyrin repeat and PH domain 1)
- GOLGB1 (golgin B1)
- TM4SF1 (transmembrane 4 L six family member 1)
- COPB1 (coat protein complex I subunit beta 1)
- ERRFI1 (ERBB receptor feedback inhibitor 1)
- PGK1 (phosphoglycerate kinase 1)
- HELZ (helicase with zinc finger)
- HIF1A (hypoxia inducible factor 1 subunit alpha)
- BIRC6 (baculoviral IAP repeat containing 6)
- RPL8 (ribosomal protein L8)
- HMGA1 (high mobility group AT-hook 1)
- SMYD3 (SET and MYND domain containing 3)
- TPT1 (tumor protein, translationally-controlled 1)
- FHIP1A (FHF complex subunit HOOK interacting protein 1A)
- MARCHF6 (membrane associated ring-CH-type finger 6)
- PDE10A (phosphodiesterase 10A)
- PARD3 (par-3 family cell polarity regulator)
- UBE2O (ubiquitin conjugating enzyme E2 O)
- GBE1 (1,4-alpha-glucan branching enzyme 1)
- WAC (WW domain containing adaptor with coiled-coil)
- RB1CC1 (RB1 inducible coiled-coil 1)
- TMSB10 (thymosin beta 10)
- PTMA (prothymosin alpha)
- MBNL1 (muscleblind like splicing regulator 1)
- RTN4 (reticulon 4)
- MMAB (metabolism of cobalamin associated B)
- KIF5B (kinesin family member 5B)
- AGO3 (argonaute RISC catalytic component 3)
- STAU1 (staufen double-stranded RNA binding protein 1)
- GOLGA4 (golgin A4)
- CLASP1 (cytoplasmic linker associated protein 1)
- RND3 (Rho family GTPase 3)

Decreased expression (100):
- HSP90B1 (heat shock protein 90 beta family member 1)
- PITPNC1 (phosphatidylinositol transfer protein cytoplasmic 1)
- SEMA3C (semaphorin 3C)
- ITGA2 (integrin subunit alpha 2)
- MUC16 (mucin 16, cell surface associated)
- GRB10 (growth factor receptor bound protein 10)
- HSPA5 (heat shock protein family A (Hsp70) member 5)
- NDRG1 (N-myc downstream regulated 1)
- BACE2 (beta-secretase 2)
- ESYT2 (extended synaptotagmin 2)
- IGF1R (insulin like growth factor 1 receptor)
- MACF1 (microtubule actin crosslinking factor 1)
- CEMIP (cell migration inducing hyaluronidase 1)
- MAST4 (microtubule associated serine/threonine kinase family member 4)
- MYO1E (myosin IE)
- COL6A3 (collagen type VI alpha 3 chain)
- AGAP1 (ArfGAP with GTPase domain, ankyrin repeat and PH domain 1)
- PTPRM (protein tyrosine phosphatase receptor type M)
- HLA-B (major histocompatibility complex, class I, B)
- CTNNA1 (catenin alpha 1)
- LPP (LIM domain containing preferred translocation partner in lipoma)
- ERO1A (endoplasmic reticulum oxidoreductase 1 alpha)
- EMP1 (epithelial membrane protein 1)
- DCBLD2 (discoidin, CUB and LCCL domain containing 2)
- CRIM1 (cysteine rich transmembrane BMP regulator 1)
- ATP13A3 (ATPase 13A3)
- B2M (beta-2-microglobulin)
- CSNK1A1 (casein kinase 1 alpha 1)
- NF1 (neurofibromin 1)
- HIVEP2 (HIVEP zinc finger 2)
- SRPK2 (SRSF protein kinase 2)
- LMO7 (LIM domain 7)
- SVIL (supervillin)
- MTHFD1L (methylenetetrahydrofolate dehydrogenase (NADP+ dependent) 1 like)
- JMJD1C (jumonji domain containing 1C)
- NR3C1 (nuclear receptor subfamily 3 group C member 1)
- ERBB4 (erb-b2 receptor tyrosine kinase 4)
- TAS2R14 (taste 2 receptor member 14)
- AFTPH (aftiphilin)
- RBM39 (RNA binding motif protein 39)
- ITGB1 (integrin subunit beta 1)
- EGFR (epidermal growth factor receptor)
- CALR (calreticulin)
- SPIRE1 (spire type actin nucleation factor 1)
- SQSTM1 (sequestosome 1)
- AHNAK (AHNAK nucleoprotein)
- RAD51B (RAD51 paralog B)
- IFIH1 (interferon induced with helicase C domain 1)
- RAB1A (RAB1A, member RAS oncogene family)
- MAP4K4 (mitogen-activated protein kinase kinase kinase kinase 4)
- GNAQ (G protein subunit alpha q)
- RBPJ (recombination signal binding protein for immunoglobulin kappa J region)
- VIM (vimentin)
- DNAJC5 (DnaJ heat shock protein family (Hsp40) member C5)
- SERPINE1 (serpin family E member 1)
- ANXA2 (annexin A2)
- HNRNPU (heterogeneous nuclear ribonucleoprotein U)
- SIPA1L1 (signal induced proliferation associated 1 like 1)
- CCNY (cyclin Y)
- CD55 (CD55 molecule (Cromer blood group))
- GPC6 (glypican 6)
- GLS2 (glutaminase 2)
- ERC2 (ELKS/RAB6-interacting/CAST family member 2)
- RPS6 (ribosomal protein S6)
- ZNF638 (zinc finger protein 638)
- PCM1 (pericentriolar material 1)
- RPS2 (ribosomal protein S2)
- ZC3HAV1 (zinc finger CCCH-type containing, antiviral 1)
- PABPC1 (poly(A) binding protein cytoplasmic 1)
- PTK2 (protein tyrosine kinase 2)
- GPHN (gephyrin)
- AKAP13 (A-kinase anchoring protein 13)
- NIPBL (NIPBL cohesin loading factor)
- BNIP3L (BCL2 interacting protein 3 like)
- EXT1 (exostosin glycosyltransferase 1)
- EEF2 (eukaryotic translation elongation factor 2)
- SAMD4A (sterile alpha motif domain containing 4A)
- GFPT1 (glutamine--fructose-6-phosphate transaminase 1)
- PDIA3 (protein disulfide isomerase family A member 3)
- AK1 (adenylate kinase 1)
- ZNF292 (zinc finger protein 292)
- MGAT5 (alpha-1,6-mannosylglycoprotein 6-beta-N-acetylglucosaminyltransferase)
- TRIO (trio Rho guanine nucleotide exchange factor)
- ELF2 (E74 like ETS transcription factor 2)
- GNAS (GNAS complex locus)
- AKAP12 (A-kinase anchoring protein 12)
- TBL1XR1 (TBL1X/Y related 1)
- RUNX1 (RUNX family transcription factor 1)
- HNRNPH1 (heterogeneous nuclear ribonucleoprotein H1)
- PLOD2 (procollagen-lysine,2-oxoglutarate 5-dioxygenase 2)
- PDPK1 (3-phosphoinositide dependent protein kinase 1)
- INSIG1 (insulin induced gene 1)
- HERC4 (HECT and RLD domain containing E3 ubiquitin protein ligase 4)
- ENO1 (enolase 1)
- ANKRD11 (ankyrin repeat domain 11)
- MEF2A (myocyte enhancer factor 2A)
- NAP1L1 (nucleosome assembly protein 1 like 1)
- APP (amyloid beta precursor protein)
- FN1 (fibronectin 1)
- DST (dystonin)

Gene set: Valdecoxib_NCI-H2122
Valdecoxib perturbation in NCI-H2122 cell line (Tahoe Therapeutics)
